Gene list: Dropropizine
Species: Homo sapiens
Database: Enrichr library LINCS L1000 Chem Pert Consensus Sigs
Set type: genes differentially expressed after treatment with a drug or compound
Resource: https://maayanlab.cloud/sigcom-lincs/#/Download

Up-regulated or higher (245):
ACAT2, ACTG2, ADGRA3, ADGRG6, ADGRL2, ADH1B, AGPAT5, ANXA10, AOPEP, AREG, ARG1, ARHGAP29, ARHGDIB, ASB9, ASPN, ATF5, ATP1A2, AURKB, BARD1, BASP1, BAZ1A, BCHE, BRCA1, BTK, BUB1,
C7, CASP7, CCDC86, CCNA2, CCNF, CD200, CDC20, CDC42EP3, CDCA3, CDCA4, CDK1, CDKN3, CEP55, CHSY1, CIAPIN1, CILP, CKS1B, CKS2, CLCA2, CNN1, COBLL1, COL4A6, CPE, CRYBG1, CSRP1,
CSTA, CTPS1, CYP4B1, CYP51A1, CYTL1, DBF4, DCBLD2, DGKZ, DKK1, DLGAP5, DMD, DNA2, DNAJA1, DNAJB1, DNAJC9, DTL, E2F8, EAF2, EDNRA, ENC1, ENO3, ERCC6L, EREG, ERI2, ERLIN1,
EXO1, EXOSC8, FABP4, FABP5, FANCL, FASTKD5, FBXO5, FEN1, FLNA, FLRT3, FRZB, GEMIN4, GINS1, GINS2, GRB14, GTSE1, HAL, HELLS, HJURP, HLF, HMGB3, HOPX, HPGD, HSPH1, ICAM3,
IFI27, IFI44, IFI44L, IFI6, IFIT1, IFNGR1, IGF1, IGFBP2, IMP3, ISG15, ISG20L2, ISL1, ISOC1, JAG1, JCHAIN, JMJD6, KCNMA1, KHDRBS3, KIF11, KIF14, KIF15, KIF18A, KIF18B, KIF20A, KIF23,
KIF2C, KLF5, KRT19, KYNU, LAMB1, LGALS3BP, LHFPL6, LIPG, LMNB1, LONP2, LRRC17, LUM, MAOB, MAP3K4, MARCKS, MCM10, MCM3, MEIS1, MEIS2, MGP, MKI67, MMP7, MPC1, MREG, MSH6,
MX1, MYBPC1, MYH11, MZB1, NCAPG, NDP, NFIB, NID1, NOP16, NOTCH2NLA, NPIPB3, NPM3, NR2F1, NR2F2, NREP, NT5DC2, NUDT15, NUP153, NUP62, OAS1, OAS3, OGN, ORC6, PALMD, PAPSS2,
PBX1, PCLO, PDLIM3, PEG10, PFAS, PIP, PLAT, PLEKHA5, PLK1, PLK2, PLN, PLXNC1, PNN, POLE2, POLE3, POLG2, PROM1, PRPF4, PRPS2, RAD54B, RARRES1, REEP1, RFC3, RFC5, RGS5,
RMI1, RNASE3, RNASET2, RRM2, RRS1, S100A7, SACS, SAMD4A, SHCBP1, SKP2, SLC15A2, SLC37A4, SLC5A6, SLC75A1, SLCO4C1, SMC1A, SORBS1, SORL1, SPC25, SPDL1, SRD5A1, STIL, SVIL, SYT1, TDP1,
TEX30, TFPI2, TGFB1I1, TGFBR2, TIMM8A, TLR4, TMC5, TMPO, TMX4, TRIM14, TSPYL5, TUBB2A, TXLNA, TYRP1, VCL, VNN1, ZBED8, ZBTB18, ZNF160, ZNF512B

Down-regulated or lower (245):
ABHD4, ACAN, ADM, AEBP1, AHCYL1, AIM2, ALDOA, ANXA1, AP2M1, APLP2, ARG2, ARHGEF2, ASNS, ATF3, ATP6V1C1, ATP6V1D, ATP6V1H, BAALC, BEX3, BLVRB, BPGM, BSG, BTG2, CAMK1, CAMK2N1,
CAPZA2, CCL4, CCNI, CCR2, CD163, CD209, CD55, CD59, CD8A, CDKN1C, CEMIP, CH25H, CHI3L1, CLCN3, CLTC, COLEC12, CPQ, CPVL, CRYAB, CSF1R, CTSA, CTSB, CTSV, CXCL8, DAB2,
DDIT3, DDIT4, DDX5, DEPP1, DNAJC6, DNTT, DSG3, DSP, DUSP1, DUSP22, EFEMP1, EGR1, EGR3, EIF1, EIF3E, ELP1, EMP1, ENG, ENO2, ENPP4, EPHB2, F3, FGFR3, FHL2, FLNB,
FOS, FOSB, FOSL1, FOXD1, FTH1, GAB2, GABARAPL1, GADD45A, GADD45B, GALNT12, GAS6, GFAP, GLO1, GNG10, GNLY, GOLM1, GPX3, GRN, GSDMB, HADHB, HBP1, HLA-DMA, HMG20B, HMOX1, HOMER3,
HOXB2, HP, HSD17B12, HSPA8, HTATIP2, ICAM1, IER2, IFRD1, IFRD2, IGFBP3, IKZF1, IL32, IL6, ITGA5, JUN, JUNB, JUND, KLF9, KLK6, LBH, LEF1, LEPROT, LGALS8, LIMA1, LOX,
LRRN3, LTBP3, MAFF, MAN1C1, MAP1LC3B, MDFIC, ME1, ME3, MET, MFAP2, MFSD1, MPP1, MPPED2, MT1E, MT1F, MT1G, MT1H, MT1HL1, MT1M, MT1X, MTHFD2, MVP, MXI1, MXRA7, MYO10,
MYO6, NBR1, NDFIP1, NDRG1, NFIL3, NFKBIB, NPC1, NPC2, NPDC1, NUPR1, OPTN, P4HTM, PABPC3, PALM, PCK2, PDCD10, PDLIM4, PFDN5, PGGHG, PHGDH, PHYH, PIM1, PIR, PITX1, PLOD2,
PLTP, POR, PPP1R15A, PRDX2, PSG5, PSMA1, PSMB4, PSMD14, PSMD2, PTX3, RBM34, RCAN1, REXO2, RFNG, RGS2, RHOB, RHOC, RND3, RNF187, RPL35A, RPS25, RRAGC, S100A10, S100A6, SCRG1,
SDCBP, SELENOP, SERPINA3, SERPINA5, SERPINE1, SERPINI1, SH3BGRL3, SLC2A1, SLC3A2, SLC4A4, SLC6A8, SLC7A8, SNX10, SOD1, SPATA20, SPP1, SRC, STAT4, STC2, TALDO1, TAX1BP1, TCEA1, TGFBI, TIPARP, TMBIM1,
TNC, TNFRSF12A, TP53I3, TPD52L1, TPP1, TRIB3, TSC22D3, TXNIP, UBXN6, UPP1, VEGFA, WBP2, WDR45, WIPI1, WNK1, XYLT1, YBX3, ZFP36, ZNF586, ZSCAN18
